# LJP009 HA1E 24H-PF-3758309-1.11

Organism: Homo sapiens
Source: Enrichr library LINCS L1000 Chem Pert
Set type: genes differentially expressed after treatment with a drug or compound
Resource: https://clue.io/

Up-regulated or higher (31):
- AKR1B10 (aldo-keto reductase family 1 member B10)
- C14orf132 (chromosome 14 open reading frame 132)
- CDKN1A (cyclin dependent kinase inhibitor 1A)
- CKB (creatine kinase B)
- CLTB (clathrin light chain B)
- COL2A1 (collagen type II alpha 1 chain)
- CPT1A (carnitine palmitoyltransferase 1A)
- CYP1B1 (cytochrome P450 family 1 subfamily B member 1)
- EEF1A2 (eukaryotic translation elongation factor 1 alpha 2)
- H1-2 (H1.2 linker histone, cluster member)
- H2AC6 (H2A clustered histone 6)
- H2BC12 (H2B clustered histone 12)
- H2BC12L (H2B clustered histone 12 like)
- H2BC5 (H2B clustered histone 5)
- H2BC6 (H2B clustered histone 6)
- H2BC7 (H2B clustered histone 7)
- H2BC9 (H2B clustered histone 9)
- HSPA1A (heat shock protein family A (Hsp70) member 1A)
- HSPB8 (heat shock protein family B (small) member 8)
- HSPH1 (heat shock protein family H (Hsp110) member 1)
- IDH3A (isocitrate dehydrogenase (NAD(+)) 3 catalytic subunit alpha)
- MAP4K4 (mitogen-activated protein kinase kinase kinase kinase 4)
- NQO2 (N-ribosyldihydronicotinamide:quinone dehydrogenase 2)
- PAPSS2 (3'-phosphoadenosine 5'-phosphosulfate synthase 2)
- PLXNB2 (plexin B2)
- RAD51C (RAD51 paralog C)
- SLC12A2 (solute carrier family 12 member 2)
- STOM (stomatin)
- STXBP1 (syntaxin binding protein 1)
- TOB1 (transducer of ERBB2, 1)
- TUBB2A (tubulin beta 2A class IIa)

Down-regulated or lower (66):
PLAUR SFRP4 CD58 S100A8 UCP2 CADM1 PYCR1 CCN2 EIF5A QPRT INHBA TNFSF10 ARHGDIB MEIS1 LGALS3BP MYC CXCL9 STMN1 PLOD2 FOSB THBS2 RGS1 TCN1 CCL20 PAX8
ESR1 RNASET2 SGK1 C3 GBP1 FGL2 FABP5 NETO2 PLK2 TMEM123 WFDC2 GALNT6 LUM AKR1B1 EPHB2 PROM1 IGFBP3 FABP7 TCF4 SFRP1 PCCB PTPRC PTK2 TMEM45A PLAU
EVI2A TMSB15A LRRC17 SPARC SYT1 PLAT BEX1 CXCL8 PHGDH SERPINE1 ALOX5AP S100A1 CLEC2B CXCR4 LOX PTHLH
